Set: CPC006 VCAP 6H-trichostatin a-10.0
Species: Homo sapiens
Database: Enrichr library LINCS L1000 Chem Pert
Set type: genes differentially expressed after treatment with a drug or compound
Resource: https://clue.io/

Up-regulated or higher (256):
EPB41L1, CHRDL1, DCHS2, WASHC3, CCDC59, GPAA1, ATP6V0A1, CD93, CDKN1C, C6orf62, CD1A, C14orf93, RADX, ABCA5, DHRS12, STUM, FIS1, CLU, AURKA, RPS6KA1, OGFRL1, ENSA, CPED1, ISOC1, DAPK1,
ACADL, DNASE1L3, TRIM2, PATJ, FBXO9, MAPKAPK5, ASIC2, CCT6A, APLNR, P4HTM, CHIT1, TMEM97, EIF2D, BBIP1, COPS7B, DDX52, BAX, EPCAM, ATF4, ZC3H7B, CASQ2, DAG1, CCDC144A, ADAMTS7, GRTP1,
ALDH7A1, COL1A1, HLA-DRA, CFH, AGPAT1, DKC1, CEP72, CREM, ETV2, ARHGAP33, BHMT2, BEST2, DNMT3L, AHCYL2, ARHGAP35, C1QB, HES1, CACNG5, CEP170, MCOLN1, SPAG7, ALDOB, HSPA1L, ETAA1, DCLK1,
IKBKB, ANXA2, LAP3, GP9, CALCRL, CTBP1, NPY, CDO1, ST3GAL6, AKR1C3, DYNC1LI1, RBM48, ACKR4, ERVMER34-1, CACNG4, FOXC2, SLC35F6, MYOZ2, GLP2R, CACNA1D, BAP1, CCNA1, ADAM17, NFIB, COL2A1,
DMTN, TMEM230, APOOL, CCL18, PTK2B, RAB3GAP2, RASA1, ADH5, IKBKE, RETREG2, ELAVL4, FOXJ2, ATP6V0A2, FBXL6, FEN1, ZNF451, GHR, MAP3K4, RPS2P45, CA12, TCP10L3, ATAD2, LAMA3, ARL4C, HSPH1,
ZNF91, KIR3DL1, COL11A2, ALAS1, APMAP, CD1B, CHMP6, MAP2K5, CXCL3, DVL1, ARHGAP29, GOLGA1, EPS8L1, ESRRA, NQO1, ERBB3, GNAI3, ENPP1, LEPR, NEU2, ZNF586, ZNF862, GNAQ, MIA2, ANGPTL2,
COL18A1, PRCP, C11orf71, EPOR, CDC14B, TEX41, ARHGAP11A, CAPN9, GSC2, C1QA, NPTN, GADD45A, STK10, PLS1, AP1G2, DPT, JMJD7, DICER1, EDA, H2AX, ZWINT, NPM1, EDEM3, ELK1, MELK,
BPI, BZW1, DHX32, PTPN21, CELSR3, AMT, NABP1, PRSS53, AMZ2, ACRV1, CRISP1, CCT8, ANGEL2, ATP2B1, COPS8, FRS2, AAK1, CPNE6, CCR1, CEP68, SLC2A6, NOTCH1, C6orf120, COQ8A, ZXDB,
EXOG, CXCL11, FAM168A, ITGB4, C10orf95, FBL, MLLT11, DRD1, TEDC2, APBB2, CD44, CAMK2B, EN1, LOC100287387, DNAH3, APIP, ATXN2L, APLP1, CCR9, PAGR1, CA5BP1, PTPRF, GSTM1, BMP15, AKR1C2,
AKAP17A, DST, NUDCD3, ARHGAP28, AKAP9, ARF3, APOE, AMDHD2, PRKCQ, AASS, GORASP2, MAGEB2, CD8B, POU3F2, HNF4G, MTERF3, ZXDC, ALAD, ARID1A, KIF15, ANKRA2, KSR1, CDKN2A, F10, DPM2,
E2F3, PPIL2, FOSL2, VWA7, ABCC6, PLEKHJ1

Down-regulated or lower (191):
AASDHPPT ACSBG1 ACSL5 ACTR2 ACTR5 ADCY3 ADD3 ADSL AGK AK4 AKR1C1 AKT1 AKTIP ALX3 ALX4 AOX1 APAF1 APOBEC1 APOBEC3G ARHGAP25 ARID4B ARL3 ASB1 ASB9 ASGR1
ASPN ATG9A ATP2A3 ATP2C1 ATXN10 ATXN7L1 AUP1 AURKA B3GALT1 BAG3 BAZ2A BBIP1 BECN1 BMP4 BPHL BRD3OS CADM4 CALY CAMK2B CAMSAP2 CAND1 CASP3 CBS CCNC CCNT2
CDC14A CDK5RAP3 CDV3 CEP43 CEP76 CHD3 CISD1 CLCA1 CLCNKB CLEC4M CLIC3 COA1 COMMD9 COMT COPS2 CR2 CREB3L1 CROCC CSPG5 CTNND1 CYFIP2 CYP1A1 CYP2A7P1 CYTH1 DAXX
DBI DCAF11 DCAF7 DCLK2 DDX43 DDX46 DEFB1 DEGS1 DFFA DHX34 DIMT1 DKK4 DMAC2L DNAH17 DNAI2 DNAJC4 DSP DTX3 EDA EED EFCAB14 EHBP1 EIF2AK1 EIF3G EIF4G1
ELK4 EMILIN2 ENOSF1 EXT1 EYA2 FAT1 FBXO11 FERMT2 FHL1 FOXM1 GAA GAL GAPDH GARRE1 GART GBX1 GFPT1 GINS1 GPR137 GPR161 GRIN1 H2AC8 H3C8 HBB HERC2P3
HILPDA HMG20B HNRNPH2 HOMER3 HRC HRH3 HUNK HUS1 IFNA2 IL17RC IL6 ILRUN JCHAIN JMJD6 KARS1 KCNJ13 KCNJ14 KDELR2 KNG1 KNL1 KRT19P2 KRT8P12 LPGAT1 LYRM1 METRN
MOG MYL9 NALF2 NOSIP NPR2 NUP133 NUP210 NUP93 OPLAH OXA1L OXCT1 P2RY13 PAFAH1B1 PAH PCM1 PDE4DIP PIGK PMM2 PRDX6 PRR15L PUM2 RBM48 REEP5 RFX5 SHB
SMNDC1 SPATA6 STAT5B STC1 STXBP1 TAP2 TG TGM1 TOX4 TP53BP2 TPD52L2 TRAPPC6A TUBB6 UBE3C VPS72 YRDC
